Simotinib_SW 900
Homo sapiens, Harmonizome dataset Tahoe Therapeutics Tahoe 100M Perturbation Atlas

Simotinib perturbation in SW 900 cell line (Tahoe Therapeutics)

Set type: drug perturbation
Association: gene-drug perturbation associations by differential expression of gene following drug perturbation
Measurement: gene expression by RNA-seq

Increased expression (100):
PTGS2 NAMPT GBE1 FNDC3B ITGA2 ITGA1 DCBLD2 PLOD2 ASPH HSP90AA1 TRIO CENPF AHR NRG1 FN1 TMEM156 CANX PRELID2 HSP90B1 DST NRIP1 GLIS3 PTK2 GAPDH HIPK2
HMGA2 TAS2R14 CD109 SMYD3 OSMR FAM13A EFNA5 ASPM ARL6IP1 MCTP2 TOP2A APLP2 PLIN2 SPTBN1 HIF1A HNRNPA2B1 MKI67 KCNMA1 ATXN1 TPR PABPC1 ERO1A GPC6 PGK1 PKM
NIPBL ZNF292 YWHAZ IFI16 RUNX1 RBM39 RBPJ NDRG1 DYNC1H1 RUNX2 EYA1 CXCL8 LOXL2 PTPN14 ASAP1 RAD51B TPI1 NPC1 VEGFC NAV2 AGAP1 PHLDA1 LDHA MAP3K5 LAMC1
ITGB5 RICTOR ZNF638 RERE P4HA1 ERRFI1 SGO2 MYH9 AFDN TXNRD1 APBB2 CDCP1 HELZ BIRC6 PPFIBP1 MBD5 ZC3H11A PARP14 BZW1 BUB1 EREG LIFR CLTC ENO1 PELO

Decreased expression (100):
- TMSB10 (thymosin beta 10)
- PTMA (prothymosin alpha)
- FTH1 (ferritin heavy chain 1)
- NTN4 (netrin 4)
- FTL (ferritin light chain)
- HSPA5 (heat shock protein family A (Hsp70) member 5)
- RABGEF1 (RAB guanine nucleotide exchange factor 1)
- PALLD (palladin, cytoskeletal associated protein)
- VMP1 (vacuole membrane protein 1)
- ARIH1 (ariadne RBR E3 ubiquitin protein ligase 1)
- CALR (calreticulin)
- NOP58 (NOP58 ribonucleoprotein)
- RPL35A (ribosomal protein L35a)
- EGR1 (early growth response 1)
- LOC102724023 (glutamine amidotransferase class 1 domain containing 3B)
- AHRR (aryl hydrocarbon receptor repressor)
- ZSWIM6 (zinc finger SWIM-type containing 6)
- ACTG1 (actin gamma 1)
- RAB7A (RAB7A, member RAS oncogene family)
- GNB1 (G protein subunit beta 1)
- SOX4 (SRY-box transcription factor 4)
- VEGFA (vascular endothelial growth factor A)
- WDR43 (WD repeat domain 43)
- UQCRB (ubiquinol-cytochrome c reductase binding protein)
- RPLP2 (ribosomal protein lateral stalk subunit P2)
- RPS23 (ribosomal protein S23)
- RPS29 (ribosomal protein S29)
- RPS19 (ribosomal protein S19)
- RAB10 (RAB10, member RAS oncogene family)
- ZFP36L1 (ZFP36 like 1 zinc finger CCCH-type)
- RPL12 (ribosomal protein L12)
- POTEF (POTE ankyrin domain family member F)
- CLIP2 (CAP-Gly domain containing linker protein 2)
- BRD2 (bromodomain containing 2)
- SCD (stearoyl-CoA desaturase)
- ZC3H15 (zinc finger CCCH-type containing 15)
- RPL8 (ribosomal protein L8)
- TGFB1 (transforming growth factor beta 1)
- CRK (CRK proto-oncogene, adaptor protein)
- RPL21 (ribosomal protein L21)
- EXT1 (exostosin glycosyltransferase 1)
- KSR1 (kinase suppressor of ras 1)
- HERC4 (HECT and RLD domain containing E3 ubiquitin protein ligase 4)
- BSG (basigin (Ok blood group))
- NXN (nucleoredoxin)
- SMIM44 (small integral membrane protein 44)
- TP53BP1 (tumor protein p53 binding protein 1)
- INTS6 (integrator complex subunit 6)
- RPL36A (ribosomal protein L36a)
- TFPI2 (tissue factor pathway inhibitor 2)
- CCDC138 (coiled-coil domain containing 138)
- FAM177A1 (family with sequence similarity 177 member A1)
- RPS14 (ribosomal protein S14)
- GFPT1 (glutamine--fructose-6-phosphate transaminase 1)
- RPS25 (ribosomal protein S25)
- PSME4 (proteasome activator subunit 4)
- CDK13 (cyclin dependent kinase 13)
- EIF3E (eukaryotic translation initiation factor 3 subunit E)
- CD55 (CD55 molecule (Cromer blood group))
- RPL19 (ribosomal protein L19)
- GLS2 (glutaminase 2)
- DENND4A (DENN domain containing 4A)
- RSAD2 (radical S-adenosyl methionine domain containing 2)
- FERMT2 (FERM domain containing kindlin 2)
- FOSB (FosB proto-oncogene, AP-1 transcription factor subunit)
- ENO2 (enolase 2)
- TMED3 (transmembrane p24 trafficking protein 3)
- RPL37 (ribosomal protein L37)
- PIM3 (Pim-3 proto-oncogene, serine/threonine kinase)
- UBAP1 (ubiquitin associated protein 1)
- NFAT5 (nuclear factor of activated T cells 5)
- SFTPA2 (surfactant protein A2)
- LY6E (lymphocyte antigen 6 family member E)
- PSMD14 (proteasome 26S subunit, non-ATPase 14)
- DSTN (destrin, actin depolymerizing factor)
- CXCL3 (C-X-C motif chemokine ligand 3)
- PDIA5 (protein disulfide isomerase family A member 5)
- USP3 (ubiquitin specific peptidase 3)
- STAU1 (staufen double-stranded RNA binding protein 1)
- SMOC1 (SPARC related modular calcium binding 1)
- SUPT5H (SPT5 homolog, DSIF elongation factor subunit)
- EPS8 (EGFR pathway substrate 8, signaling adaptor)
- PMAIP1 (phorbol-12-myristate-13-acetate-induced protein 1)
- TJP1 (tight junction protein 1)
- LUC7L3 (LUC7 like 3 pre-mRNA splicing factor)
- MEF2D (myocyte enhancer factor 2D)
- CRY1 (cryptochrome circadian regulator 1)
- UBE2K (ubiquitin conjugating enzyme E2 K)
- SIK2 (salt inducible kinase 2)
- PPP1R15B (protein phosphatase 1 regulatory subunit 15B)
- DHFR (dihydrofolate reductase)
- VCL (vinculin)
- EIF2AK1 (eukaryotic translation initiation factor 2 alpha kinase 1)
- REV3L (REV3 like, DNA directed polymerase zeta catalytic subunit)
- PRPF39 (pre-mRNA processing factor 39)
- LRPPRC (leucine rich pentatricopeptide repeat containing)
- WASF2 (WASP family member 2)
- MAP1LC3B (microtubule associated protein 1 light chain 3 beta)
- TIMP1 (TIMP metallopeptidase inhibitor 1)
- SDHA (succinate dehydrogenase complex flavoprotein subunit A)
